Organism: Homo sapiens
Source: Enrichr library LINCS L1000 Chem Pert Consensus Sigs
Set type: genes differentially expressed after treatment with a drug or compound
Resource: https://maayanlab.cloud/sigcom-lincs/#/Download

Up-regulated or higher (246):
ABCE1 ABHD2 ADGRF5 ADH1C ADORA2B AEBP1 AGTR1 ALOX5AP AMD1 ANPEP AOC1 AQP3 ARMC1 ASS1 AURKA BOP1 BRD4 C1QA C1QB CA2 CCL20 CCNB1 CCNB2 CCND1 CCT4
CD177 CD320 CDC20 CDC42EP3 CDKN3 CDX1 CEBPD CEMIP CHAC1 CHMP6 CHPT1 CKS2 CLCA1 CLCA4 CLIC5 CNOT7 COL6A3 COMP CPA3 CRLF3 CST1 CXCL14 CYBA CYCS CYTL1
DCXR DDX18 DDX39A DEFA5 DHCR24 DLGAP5 DLK1 DNMT1 DOCK4 DUT EBAG9 EGR3 EHF EIF1AX EIF4A3 EPHB2 EVI2A EXOSC4 EXOSC8 FABP1 FABP5 FABP7 FCGBP FERMT1 FKBP5
FZD5 GALNT1 GGH GINS2 GJA1 GOLT1B GPA33 GPER1 GREM1 GSE1 GUCA2A HMGB3 HPGDS HSPA8 IFIT1 IFRD2 IGFBP4 IGFBP6 IKZF1 IMPA1 INHBB IRS2 ISG20 ITGA6 JPT1
KBTBD11 KHDRBS3 KPNA2 KRAS KRT19 KRT20 LDHA LIPT1 LPAR2 LRRN3 LTF LXN LYPLA1 MAB21L2 MAD2L1 MAK16 MALL MAN1A1 MAOA MAP7 MCM5 MCM6 MCM7 MEP1A MFAP3
MFHAS1 MGAT2 MMP3 MRPL3 MRPS2 MRPS30 MRPS35 MUC2 MYB MYBPC1 NAT1 NEK2 NEO1 NIP7 NME1 NNMT NOP16 NOP56 NUTF2 ORC5 P2RX5 PAK1IP1 PCLAF PCNA PDCD10
PDE3B PDSS1 PKP2 PLAT PLK1 PMP22 PODXL POLE2 POLR2I POSTN PRDX4 PRMT1 PROX1 PSMB3 PSMD10 PSMG1 PTER PTGER2 PTTG1 PUF60 PUS7 RFC4 RHOBTB3 RNASE1 RNF138
RNPS1 ROBO1 RPS4Y1 RTN2 RUVBL2 S100A9 SAMSN1 SATB2 SCO2 SEH1L SLC1A1 SLC25A32 SLC26A2 SLC26A3 SLC2A5 SLC39A14 SLC4A4 SLC7A1 SLC7A5 SLCO2B1 SLIRP SMC1A SNAI2 SNRPD1 SPINK4
SPOCK2 SPP1 SPRED2 SPRY2 SRD5A1 STAB1 STAP2 STUB1 TECR TENT5C THAP11 THBS1 TIMM13 TIMM9 TIMP3 TIPARP TLR4 TMEM100 TMEM176A TMEM176B TMEM185B TMEM260 TMEM38B TMEM70 TMPRSS2
TMX1 TNFAIP6 TPSAB1 TPSB2 TRIM14 TSC22D3 TSPAN4 TSPAN7 TTN TXNDC9 UBE2S UCHL3 UCK2 UGT2B17 UNC50 UQCR10 UTP14A UTP18 WDR12 ZBTB16 ZG16

Down-regulated or lower (247):
PEG10, MSN, PPP1R3C, GSDME, PNMA8A, HSPB1, KLHL3, DEPP1, IDS, PSAP, PAPSS2, STX12, ABLIM1, SULT1C2, MS4A1, COL5A2, ANXA10, PLXNB2, BTG3, TESC, CLEC2D, NTAN1, ARNT2, RIPK4, IL1RN,
CYP2E1, GALNT7, PROM1, CD40, BTG2, GATA6, TRIB1, ALDH1A3, DNAJB2, EMX2, NKG7, ATP6AP1, PTGER4, GSTP1, CYP1B1, PPP1R15A, SNAP25, CADM1, PVALB, KRT7, CST3, APOL1, FBP1, G0S2, FKBP4,
AGR2, HYOU1, APOD, RFX5, RAB29, DAPK1, ATP2B4, ZNF91, DHRS2, BFAR, HOXB2, BLNK, NTS, ZMAT3, ALCAM, ANO1, WEE1, DHDDS, FGFR1, DEFB1, GABARAPL1, HLA-B, CRP, BEX4, PBX1,
GPR137B, CD44, TRMT2B, FEZ1, WSB1, VAMP1, ID2, TACSTD2, GULP1, ECHDC2, SESN1, LOXL2, OS9, GPNMB, TSC22D2, QPCT, ZFP36L1, COL18A1, SCGB1D2, SSBP2, RUFY2, SERPINA5, RRBP1, TNFSF10, GNAS,
ATF3, EXT1, PRAME, MT2A, TRIB3, CLU, ARHGAP29, EPHX1, ELF3, RAB11FIP1, PEG3, RAB11FIP2, SH3BGRL, HOXB7, SYT11, SCPEP1, INPP4B, HMOX1, SRC, MAP3K7CL, ATP10D, APP, MAL, CBX7, ID4,
KLF6, CPA4, HHEX, ALDH1A1, GSTM3, PDE8B, IER3, TRAPPC3, LMO4, DNAJA3, MYO6, MYBL1, TACC1, AMIGO2, GZMB, PDIA3, BEX1, IER2, SUCO, MCAM, CRIP1, TNFSF4, GSAP, PIK3C2B, SHTN1,
RBP4, MICB, NPTXR, PTK2, F5, SELL, HABP2, MMP7, NOD2, LITAF, EDEM1, PSCA, UCHL1, SFXN3, VNN1, TAX1BP1, LBH, MDFIC, PLTP, ITIH3, GABRP, ZNF586, GNS, TBC1D9, TUFT1,
PLBD1, QKI, INA, ZNF185, ADAMTS1, LBP, ENO2, NFATC4, ADGRE1, GDI1, TM4SF4, ORC1, F2R, TM9SF3, CLDN10, IGFBP3, SFRP1, MGST3, PLOD2, RHOB, TNFAIP2, TDO2, CSAD, ZNF211, SCGB2A1,
TUBA1A, ITGB1, GOLGA8H, LDOC1, P4HTM, EGFL6, HLA-DOB, CDKN1A, SPRR3, NPIPA1, FZD2, SLC2A10, VTCN1, CAMK2N1, EEF1A2, ESR1, YPEL5, ZNF83, EIF5A, MTCL1, DDIT3, ECM1, ARHGAP17, RPS27L, MEIS2,
LMO2, SNCA, PCP4, ALDH2, SMARCA1, DHRS1, STAT6, FLNA, HLA-DQA1, METRN, NDUFB8, PCSK1N, GDF15, PBXIP1, APLP2, KLHL24, NBEA, NYNRIN, IGSF1, UPK1B, ALB, CES1

Set: Norgestrel
